Set: AFF1
Species: Homo sapiens
Database: Enrichr library LINCS L1000 CRISPR KO Consensus Sigs
Set type: genes differentially expressed after knockdown, knockout, mutation or overexpression of the named gene
Resource: https://maayanlab.cloud/sigcom-lincs/#/Download

Up-regulated or higher (243):
COPA, IFITM1, AUTS2, AZIN1, KLF6, OAS1, GRAMD2B, ASXL2, GAB2, PHIP, NCOA3, DAXX, OXTR, CHN1, CANX, TRIM36, MYH10, GBP2, SH3BP5, HIP1, OPTN, CYP4B1, NEBL, RFC2, RSAD2,
LAMP3, ITM2C, EMC2, AATF, MACF1, DNAJC6, PRNP, BPHL, ADAM10, LASP1, FAM107A, IFIT3, ZYX, DOCK4, CDC42SE1, MX2, HSPD1, TRIP13, REEP5, ACOT7, FGF1, PLK1, NOLC1, GART, SPRR3,
PQBP1, MNDA, RBM34, SNAP25, TLR2, PTHLH, PCDH9, MAB21L2, PRKCH, SORL1, NAP1L1, TRAP1, GRB7, VWF, IVNS1ABP, CTSS, SLC22A4, ERAP2, RNASET2, LIMCH1, TKT, NBN, SP110, LARP1, UBFD1,
TRIM38, UQCRC2, TREM1, ANOS1, CHL1, ANXA1, IMPDH2, SCYL2, BRCA1, ISG15, PBK, TUBB2B, PTPRZ1, MAGEA6, CTTN, XPO7, OLFM1, CARMIL1, RAPGEF5, SMARCE1, TOMM20, PADI2, IFI16, SCGB1A1, IK,
MNAT1, BSDC1, TFAP2C, CX3CR1, AFF1, AQP1, EIF2S3, TRIM22, OAS2, PDE4B, PRAME, ACTA2, ALDH5A1, ISG20, DDB2, CHST11, NT5E, TRIM29, FXR1, PDZD2, OGDHL, NOD2, ABHD5, RBMX, BCAT1,
CAST, BCAS1, HOMER1, TAP1, CRABP1, ECPAS, LMO2, PCM1, GNA13, PGAP3, FCGR3B, LITAF, DIRAS3, FAR2, LRRFIP1, COG7, XRCC5, MAGEA12, HSPA2, STC1, AQP3, HSP90AA1, MBOAT7, SPARC, EIF5,
DAZAP2, TNFAIP3, TNFRSF10B, HMGA1, FLT3, SSBP2, EXOC5, KCNJ15, SEC14L1, RSL1D1, ATP5MC2, GPM6A, IFIT1, TMEM140, SLC7A11, CDK5R1, PBX3, ROBO1, UFC1, GABPB1, MMP10, OAS3, FEZ1, RGCC, ASAP1,
MME, HAL, IGF2BP2, OGA, DEFB1, CLDN8, RNF19A, BHLHE41, LAGE3, NMI, SLC39A8, ZNF395, THBD, PRKCA, IFI27, EDN3, BLMH, SMARCC1, CHMP2A, SYT1, IFI44L, BMP6, PKP4, TAPBP, MUC16,
AIM2, TDP1, ACKR3, TCTA, ATIC, ATP6V1B2, TAF9B, PPOX, LRP4, SLC25A37, RBBP4, SLC12A2, ABCG2, CHGB, PEBP1, MCL1, RCN1, HSP90AB1, UBE2H, TARBP1, MMP3, IQCK, MAL, ALCAM, FKBP5,
TSPAN3, SEMA5A, NUDT21, STAP2, HSPA8, MX1, MAGEA3, CHEK1, PLAUR, TRIM14, SET, MFAP3L, DCTN4, CXCL8, SNAPC3, HLA-DRA, PDE4D, MARCKS

Down-regulated or lower (247):
MAD2L1 SULT1C2 LGR5 FHL1 THBS4 TPSAB1 TTN PTGER3 REG1A MYL2 EDRF1 FST MMP7 TMEM165 MAPK6 PHACTR2 NUCB1 SPINK1 CKB CYB5A GNAS PDLIM5 ZBTB18 PCP4 TGFB1I1
FABP4 HPGD RFK CENPT TMEM70 TNNI2 CREG1 ASPN SFN CA3 AGPAT2 SEC23A IGFBP5 TGFBI CDK2AP1 ANXA10 GJA1 CTSH EREG CCDC92 PLIN2 LSP1 ACTA1 CRISP3 RNF128
GAS1 ANXA5 IL18 COMP ALDH3A2 KRT19 GNG10 ADIPOQ RBP4 CST3 THAP12 STK26 RUFY3 PRSS3 ALB CPVL SPTSSA SERPINB5 NFATC3 TM4SF1 ABCC3 LRRC40 DES TIMP3 ABAT
EML3 AZGP1 RHOD TM4SF4 CHI3L1 VCAM1 AKT1 DPT PTK2B LEF1 ACTN4 DCK TAGLN NPY GKN1 ALDH3A1 XYLT1 APOA1 GLS TMEM38B FGG LSR UGDH TACSTD2 TMEM123
CXCL14 ITGA7 SC5D AMDHD2 TM7SF2 SLN ITGAE LOXL1 NMU ADAM9 BAD SERPINE2 TMEM158 MYH2 PLOD2 RAD23B GADD45G ALDH1A1 PLAAT3 SMPX COL6A2 DCT MICU2 MB TRIM37
HES1 MFGE8 MTA1 GSTA4 MEIS2 TFF2 PLA2G2A CDK11A MFAP5 DNAJA3 SMAD7 RP2 AKR1C2 TAX1BP3 MPC2 AKR1C3 TGFB1 JAG1 OLFM4 EPHX1 ELN APOB CLEC10A LYZ SCGB1D2
PPP1R3C IGFBP2 C1R RTN2 UBL3 TSPAN6 SNCA CEACAM8 JCHAIN APMAP GEM ABCD3 PERP PLIN1 CNN3 G0S2 AKR1C1 EFHD2 YTHDF1 NUSAP1 AKR1B10 CKM ANKRD10 EFNB2 ANPEP
GTF2A2 TMSB15A COQ8A KLHL41 ABHD17A RAP2A ALDH2 GALE DEFA4 AGR2 HOPX ENC1 TSPAN13 TMEM14A ASPH DSP WTAP SFRP4 PTP4A3 CCL19 CTSV SLC47A1 SMPDL3A DLC1 SLCO4A1
TMEM126B PPL REG3A CAMK1 AHSG CASP3 GRB14 TBC1D9 PKM PMP22 CILP ACSL4 PDLIM3 ACADVL TCN1 AFP HAUS3 SCN3A CAMP AGT ANGPTL2 GNG12 CDC20 GSTA1 ACTN1
LCN2 LTF CKS2 APOA2 TPSB2 EXT1 PGC P3H2 ADH1B SUB1 LGR4 NPTN DBF4 PLAAT1 GPX3 DUOX2 CCNG2 SERPINF1 PLXNC1 FADS2 CAPZA2 DCN
